Organism: Homo sapiens
Source: Enrichr library LINCS L1000 Chem Pert
Set type: genes differentially expressed after treatment with a drug or compound
Resource: https://clue.io/

Up-regulated or higher (51):
- ABCC2 (ATP binding cassette subfamily C member 2)
- AGER (advanced glycosylation end-product specific receptor)
- AIMP1 (aminoacyl tRNA synthetase complex interacting multifunctional protein 1)
- ARL6IP1 (ARL6 interacting reticulophagy regulator 1)
- BSPRY (B-box and SPRY domain containing)
- C6orf62 (chromosome 6 open reading frame 62)
- CCR3 (C-C motif chemokine receptor 3)
- CD93 (CD93 molecule)
- CENPC (centromere protein C)
- CEP104 (centrosomal protein 104)
- CLEC16A (C-type lectin domain containing 16A)
- CYP1A2 (cytochrome P450 family 1 subfamily A member 2)
- DCTN5 (dynactin subunit 5)
- DDX19A (DEAD-box helicase 19A)
- DIPK2B (divergent protein kinase domain 2B)
- EML3 (EMAP like 3)
- FKBP1A (FKBP prolyl isomerase 1A)
- FMO5 (flavin containing dimethylaniline monoxygenase 5)
- FUBP1 (far upstream element binding protein 1)
- FZR1 (fizzy and cell division cycle 20 related 1)
- HFE (homeostatic iron regulator)
- HSPG2 (heparan sulfate proteoglycan 2)
- HSPH1 (heat shock protein family H (Hsp110) member 1)
- IGHM (immunoglobulin heavy constant mu)
- IL12A (interleukin 12A)
- IL6ST (interleukin 6 cytokine family signal transducer)
- ITM2B (integral membrane protein 2B)
- KAT7 (lysine acetyltransferase 7)
- KHDRBS3 (KH RNA binding domain containing, signal transduction associated 3)
- KIF18B (kinesin family member 18B)
- KLK8 (kallikrein related peptidase 8)
- KLRC3 (killer cell lectin like receptor C3)
- MAU2 (MAU2 sister chromatid cohesion factor)
- MELK (maternal embryonic leucine zipper kinase)
- NOX4 (NADPH oxidase 4)
- NPAS1 (neuronal PAS domain protein 1)
- NR0B1 (nuclear receptor subfamily 0 group B member 1)
- NR0B2 (nuclear receptor subfamily 0 group B member 2)
- NRIP3 (nuclear receptor interacting protein 3)
- ORC1 (origin recognition complex subunit 1)
- PGM1 (phosphoglucomutase 1)
- PRY (PTPN13 like Y-linked)
- RFC5 (replication factor C subunit 5)
- RTN3 (reticulon 3)
- SMYD3 (SET and MYND domain containing 3)
- SUGCT (succinyl-CoA:glutarate-CoA transferase)
- SYNRG (synergin gamma)
- TAPBPL (TAP binding protein like)
- TMEM50A (transmembrane protein 50A)
- UBE3B (ubiquitin protein ligase E3B)
- ZKSCAN4 (zinc finger with KRAB and SCAN domains 4)

Down-regulated or lower (44):
ABHD2 ADRA1A AIMP2 AMDHD2 ARHGAP28 ARMH3 ATF4 ATXN2L BBS4 CA12 CACNG4 CACNG5 CBX8 CD86 CHIC2 CHMP6 CR2 DICER1 DNAH9 DNTTIP2 DSP ELK4 FSD1 FUBP1 GLP2R
GPR65 GRB10 HEMK1 HLA-DMA IL16 ITIH4 LST1 MEAK7 MNAT1 PAICS PAPPA2 PLP1 PLXNA1 RBM6 SEC22B SLC22A1 SPDEF SSTR3 ZNF821

Set: CPC018 SKB 24H-cct 018159-10.0
